Set: COX6B1
Species: Homo sapiens
Database: Harmonizome dataset LINCS L1000 CMAP CRISPR Knockout Consensus Signatures
Description: cytochrome c oxidase subunit VIb polypeptide 1 (ubiquitous). Cytochrome c oxidase (COX), the terminal enzyme of the mitochondrial respiratory chain, catalyzes the electron transfer from reduced cytochrome c to oxygen. It is a heteromeric complex consisting of 3 catalytic subunits encoded by mitochondrial genes and multiple structural subunits encoded by nuclear genes. The mitochondrially-encoded subunits function in electron transfer, and the nuclear-encoded subunits may be involved in the regulation and assembly of the complex. This nuclear gene encodes subunit VIb. Mutations in this gene are associated with severe infantile encephalomyopathy. Three pseudogenes COX6BP-1, COX6BP-2 and COX6BP-3 have been found on chromosomes 7, 17 and 22q13.1-13.2, respectively. [provided by RefSeq, Jan 2010] (NCBI Entrez Gene Database, 1340)
Link: https://ncbi.nlm.nih.gov/gene/1340
Set type: gene perturbation
Association: gene-gene associations by differential expression of gene A following perturbation of gene B
Measurement: gene expression by L1000 assay

Increased expression (250):
IFITM1, ISG15, IFI6, MT1E, CHP1, NFATC3, RPS4Y1, IFITM2, EIF1AY, CLCA1, RNASE1, CXCL14, SIRT3, SERPINF1, IFIT1, ANPEP, GPA33, RB1, IFI44L, FABP1, DDX60, A2M, MT1H, ARID4A, HERC6,
SERPINA3, FCGBP, PLA2G2A, MX1, MT1G, KDM5D, TRIM22, ZG16, BST2, MT1X, MT1HL1, PDGFRA, MMP7, KRT20, CEBPA, APOC2, PID1, HERC5, PCOLCE, SLC46A3, SLC26A3, AKR7A2, OAS1, RSAD2, MT1F,
PGGHG, PEG3, CD81, CD320, MUC2, LGALS1, SPINK4, OASL, TFF3, ADH1C, SLC4A4, AKR7A3, SELENBP1, C3, XAF1, DHCR24, MGP, CTSZ, TXNDC9, ARL4A, ISLR, COL3A1, RARRES1, CHI3L1, NES,
IGFBP4, IFI44, IARS2, EMP3, TMT1A, ENPP1, OAS2, ACSL5, ETFB, SLC25A15, SLC16A1, TARP, ELOVL5, MS4A12, SLC67A1, SPARCL1, AZGP1, LGALS4, DCXR, TUBB2A, TTC39A, EPS8L3, GUCA2A, MAOA, DDX3Y,
XYLT1, MT1M, HMGCS1, PDCD4, NNMT, SUCLG2, ITIH2, ORM1, SELENOP, MT2A, ZNF589, IL1R1, TYROBP, FXYD6, PTDSS1, UGT2B15, TMEM158, ABCA8, CXCR4, AQP8, CDO1, IMPDH2, C1QB, MBOAT7, CEP15,
SORD, CYP51A1, F12, SELL, CD93, SH2B3, GSE1, MGLL, COLEC12, CEACAM7, PON2, IGFBP1, IFITM3, CD209, AEBP1, MXRA8, EHHADH, BEX3, STEAP1, EDN3, ABHD2, SPRY1, IGFBP2, FGL1, AQP9,
SRPX, FKBP10, MTERF3, SFRP1, LAPTM5, DPYSL3, LGALS13, CDCA4, PCSK6, IFI30, CRABP1, TMEM176A, ESYT1, MFAP2, SDC3, C1QA, LXN, MX2, IGF1, AGT, APLNR, SCD, CYP3A4, EIF2AK2, RARRES2,
CD151, CHI3L2, AHNAK, OXA1L, SULT1B1, P2RX5, ALG8, SERPING1, RAMP1, STMN2, CD177, CD3D, OAS3, NFAT5, SPINK1, IRF7, SIDT2, CNN3, IFIH1, SPON1, TIMP1, MARCHF3, TMEM176B, C1S, ARPC1B,
TAF10, TADA2A, HSD17B6, IFI35, GIMAP5, CDC20, TPST2, MRPL23, SLC7A1, F3, PRKDC, TM4SF4, SLC75A1, SPAG16, ACSL1, SLC26A2, SLA, MEP1A, HSD17B2, RUBCNL, HEPH, CILP, UGDH, HAMP, NPM3,
HLA-DRB1, CYP2C9, SHFL, TUBB2B, ADSL, ARMCX2, ZC3HAV1, STAB1, CTR9, ELOVL2, TMEM9B, OLFM4, ARHGEF40, DHRS11, APLP2, ACAA2, CFHR2, CYP2B6, GALNT10, HTATIP2, PLAAT4, ADH1B, BTNL8, CYP1A2, SPON2

Decreased expression (249):
S100A8, KRT13, PPP1R15A, TACSTD2, S100A2, GNAS, CSTA, PLCB1, AQP3, HSPA1A, MEIS2, SERPINB2, HSPA6, CITED2, PERP, CSRP2, GPRC5A, GALNT14, CCN3, KYNU, MEF2C, AUTS2, KRT6A, TLCD3A, TUFT1,
KCNJ15, S100A7, MN1, TPD52L1, ANXA3, S100A9, DKK1, FOLR1, EMX2, MAGEA3, SPRR3, FRS2, UPK1B, RIPK4, ARPP19, EIF5, PITX1, FOSB, S100P, CD200, PSCA, TFPI2, RRAGD, DHRS2, KLF4,
MNAT1, SLPI, CADM1, LIMCH1, AMIGO2, SERPINB5, DNAJA1, GPNMB, PCNA, MAP7, KRT14, KRT7, ATF3, LYPD3, TPPP3, NVL, CRISP3, BAZ2B, KRT17, CDKN1A, MAL, GCH1, NIBAN1, HSPB8, DUSP1,
SIK1, CLGN, PFKP, SCGB2A1, ST18, NXN, MGAM, PREPL, SLC14A1, CRCT1, MEF2A, PLCB4, PSAP, TBC1D8, SPRR1B, PPP1R3C, INAVA, MAGEA12, PKM, PRUNE2, CTSV, GPR87, AOPEP, DSTN, RHOB,
MAST4, KRT15, TNS3, EGFL6, VLDLR, ADM, SLC38A1, PPL, CYP4B1, LGALS2, IVNS1ABP, EPHA2, ATP6V1G1, SELE, SLC25A46, SLC39A8, KLF5, PDZK1, SCNN1A, SLC31A2, GADD45A, AGTPBP1, TFRC, ODC1, ZFAND5,
PDE10A, TRIM16, PTBP3, NPR3, PRPF4, GNG11, SLCO3A1, COL4A6, FRMD4B, CAPN3, CD55, EML1, FMO1, ADAMTS1, SCEL, KDM6A, JAK2, SLC31A1, JUP, SH3YL1, MNDA, RRAD, HMGN3, DDIT3, HSPA5,
S100A12, ETS2, ZNF189, KL, CALML5, MYRF, MCL1, SNRPB, ALDH8A1, CDK18, SLC13A1, SCGB1D2, COG7, YPEL5, KLHL24, SLC47A1, YBX1, TRIM29, U2AF1, CHST15, CD9, REEP1, SMC1A, C21orf91, LARP6,
ABHD17B, SLC2A1, MYOF, NOP56, COBLL1, SLCO4C1, WASF1, ADI1, BMP2, SNAPC1, EHD3, SNRPB2, MAGEA1, SIX2, USP11, FLRT3, MLLT11, DDX3X, KRT16, AHNAK2, CALML3, SMAD6, AMOTL2, NSDHL, GALNT3,
RIT1, SERPINB8, TSPAN12, HBB, PPP6C, CHORDC1, BICD2, PTK2, MEIS1, ACP1, PIEZO2, CDR2L, RCAN1, SCGB2A2, GDI1, TOX, PIGA, RASAL2, YME1L1, SLC12A1, ZDHHC11, APOLD1, PNRC1, SPRR2B, SERPINI1,
SPATS2, MICA, CHAC1, HLA-DQB2, XIC, SDC4, H1-10, VPREB1, GATA6, COL7A1, ELP1, CDH6, IL1B, FAM13B, DDRGK1, IGSF3, KIF5B, RHCG, CLCA2, HDGFL3, MATCAP2, AGPS, DSG2, MCM2
